HSP90AA1
Homo sapiens, Harmonizome dataset LINCS L1000 CMAP CRISPR Knockout Consensus Signatures

heat shock protein 90kDa alpha (cytosolic), class A member 1. The protein encoded by this gene is an inducible molecular chaperone that functions as a homodimer. The encoded protein aids in the proper folding of specific target proteins by use of an ATPase activity that is modulated by co-chaperones. Two transcript variants encoding different isoforms have been found for this gene. [provided by RefSeq, Jan 2012] (NCBI Entrez Gene Database, 3320)

Link: https://ncbi.nlm.nih.gov/gene/3320
Set type: gene perturbation
Association: gene-gene associations by differential expression of gene A following perturbation of gene B
Measurement: gene expression by L1000 assay

Increased expression (250):
S100A8, XPO7, S100A9, IPO13, AMDHD2, TXLNA, PLN, ENO2, WT1, CASP2, STC1, IDH2, PDLIM3, TENT5C, METRN, SLC6A8, CA2, CDC45, INSR, KANK2, DES, SCD, SDC1, SPRR1B, COL6A2,
PBX1, TRIM29, CCR2, RFC5, PLAT, WFDC1, PAN2, SLC39A4, NXN, ZDHHC11, LGALS13, HNRNPL, VANGL1, MTHFD1, PTGS2, FARP1, MYRF, RAPSN, PCLAF, SMTN, ARID1A, ZNF318, NCOA3, NCAM1, EIF2S3,
S100A2, NHERF1, DLG5, PDHX, RHCG, CTPS1, MAOA, SRSF1, BCHE, TNS1, MICALL1, EHMT2, SLC24A3, CCL13, CEP55, DMXL2, NUTF2, DUSP7, COL4A6, CSE1L, RAD51C, PCNT, KHK, SETBP1, MICAL1,
ZDHHC6, STXBP2, KIAA0930, FBP1, LYZ, FGL2, HSPA4L, FERMT1, UBXN7, CTSE, VPS28, PSCA, BICD2, SFN, AZU1, CSTA, TLN1, EIF4B, ITGAE, FADS1, GNA11, MEIS2, RNF167, WASF1, EMILIN1,
CCL18, CTSV, CXCL9, TAF9B, ECHS1, AP1S2, STIP1, ARPP19, HLX, INPP5A, MAZ, WDR7, HNRNPA2B1, SPRR1A, RNH1, MYH11, RNPEP, MEIS1, CDC20, SLF2, PHF10, PKD1P1, REG1A, DNM1L, LAMA5,
RNF130, DPYSL2, S100A12, ADAMTSL3, RAB38, GLOD4, CSDE1, SNRNP40, FUBP1, MS4A6A, SVIL, ELANE, TBL1XR1, RPS6KB1, NUSAP1, STOM, HIPK3, CDC42EP3, SRRM1, KCTD12, MKI67, SS18L1, CITED2, NR2F1, TRIP13,
PKP4, ASAP2, NUP85, PFKL, ATAD2, PCGF2, PDZRN3, GNAQ, EMX2, SPRR3, MACROH2A1, RAB23, RPS6KA2, ZMYND11, IGFBP5, DMBT1, MOK, CDCA4, MXI1, ABCC5, ADGRL2, PAX6, PEBP1, RPL10, PFKP,
PPP2R2A, GLE1, CEP131, HAUS7, CYP4F3, TCEAL2, POLG2, TMEM45A, CLEC11A, HNRNPH1, PSMB4, GFUS, PHF1, FASN, UBR5, NFIB, KCNG1, MSLN, GPHN, ZNF185, HCK, VARS1, DENND1B, MELK, CPSF1,
MKKS, FCGR2B, SLC25A37, ACAT2, NOP56, OGT, DVL3, PLCB3, WWC1, PCCB, NCBP1, VPS51, CLEC10A, FAM50A, KIF23, HSPB1, SETD5, ADAMTS1, ACYP1, MNAT1, EEF1D, RIPK4, PBX3, INTS9, TNS3,
B3GNT1, CHD1L, MAN1A2, FCER1G, H2AZ2, TNFSF13, SLITRK5, UQCR10, RAB4A, SMU1, C7, KIF14, TEAD3, TOM1L1, IMPDH2, ABCF2, UNC13B, POP5, PRKCB, CYFIP2, SEMA3C, FANCG, LPCAT1, ZBTB35, KYNU

Decreased expression (250):
SIRT3, IFITM1, ADIPOQ, KRT15, EGR2, CHAC1, POLR2D, COMP, ABCA8, GNG11, ANXA1, CLU, ATF3, SYBU, BMP4, IGF2BP3, AZGP1, IGFBP6, MEOX2, WIF1, TNFAIP6, IFI27, HSPA2, NLRP2, SCGB1D2,
ISG15, TNFSF10, SFRP4, SCGB2A1, WASHC4, ENPP1, EGR3, SCGB2A2, TFPI, IKBKE, MET, LRRC15, IFI6, MT1M, F2RL1, NAMPT, CHI3L1, RGCC, E2F2, HERPUD1, SLC16A4, NEFH, HMGCS2, COL5A2, MVP,
NNMT, PLIN1, IFI44L, GBP2, BTF3P11, GOLT1B, NDFIP1, TM4SF1, C3, S100A10, FABP7, PRKAR2B, CCNA2, CD59, MXRA5, PPBP, ARMCX2, COL11A1, SCRG1, HERC6, FABP5, LRRC17, ELOVL5, LRRN3, ADD3,
DDX60, IRF6, EMP1, EREG, MX1, MIR22HG, IFITM2, TSPAN8, RHOBTB3, RSAD2, ID4, GGH, GBP1, TRIM22, NUDT9, RTP4, SGCB, IFIT1, CHI3L2, OAS1, GMPR, MT1E, SPAG16, CD52, CD36,
NRIP3, GABARAPL1, TRAT1, HMGCS1, TALDO1, LAMB1, IRF7, FOXO1, CEMIP, PSMB8, LDHA, GABRP, C1S, RGS13, PDGFD, PITX3, CYP1B1, SGK1, ERAP1, EHHADH, HLA-B, TGFBI, VTCN1, MREG, PADI2,
PLPP1, PTN, NKX2-1, TMEM158, GPR37, SELENBP1, SLC35G2, CXCL8, LCP1, IFITM3, FMO2, G0S2, VSNL1, WEE1, ALDH2, DLK1, AGT, CRYAB, SDCBP, ISG20, APOD, LY75, EIF1AY, BEX3, NEDD9,
UGP2, TSPAN13, ALDH1A1, TNC, CLEC2D, TMEM9B, PCOLCE, SLC3A2, DUSP2, TRIM5, IKZF1, MFAP2, XYLT1, CDO1, MYBPC1, LGALS3BP, SAMSN1, CRABP1, TPST2, HLA-F, SLC2A10, HLA-A, SLC26A3, AK1, CGA,
CD69, SMARCA1, ITK, TUBB2B, SRPX2, GAS7, LRRC31, JAM3, NPTX2, HTRA1, OPN3, KRT5, STAT6, SWAP70, PELI1, COL2A1, ATP8A1, GSPT2, DCN, CASP8, ICA1, ADRA2A, LPAR6, FTH1, ENPP4,
DKK2, UGT2B17, TKTL1, TAC1, CTH, DHRS2, PXDC1, AKAP7, IL1R1, LIMS1, MB, CCR7, IFI44, SP100, COQ10B, ITGBL1, FKBP14, GLIPR1, GAL, ORAI3, CYP27A1, NTRK2, SAT1, GIMAP6, BEX4,
KLF10, HCP5, CLDN8, ITGAV, ZNF226, FGFR1, TSC22D1, MAFF, CPM, NFE2L3, SPINK2, NIBAN1, THBS4, CLC, GPR171, MYO6, EGR1, CD48, CKAP4, CYTH1, PDLIM4, CAVIN2, SERPINB9, RPS4Y1, STC2
